LJP006 MCF7 3H-AZD-5438-3.33
Homo sapiens, Enrichr library LINCS L1000 Chem Pert

Set type: genes differentially expressed after treatment with a drug or compound
Resource: https://clue.io/

Up-regulated or higher (71):
- PRAME (PRAME nuclear receptor transcriptional regulator)
- TIMP3 (TIMP metallopeptidase inhibitor 3)
- IGFBP5 (insulin like growth factor binding protein 5)
- EIF2S3 (eukaryotic translation initiation factor 2 subunit gamma)
- PCSK6 (proprotein convertase subtilisin/kexin type 6)
- FKBP14 (FKBP prolyl isomerase 14)
- AQP9 (aquaporin 9)
- ANO1 (anoctamin 1)
- TNFAIP6 (TNF alpha induced protein 6)
- CD59 (CD59 molecule (CD59 blood group))
- NIBAN1 (niban apoptosis regulator 1)
- CSTA (cystatin A)
- IFITM1 (interferon induced transmembrane protein 1)
- CAPN3 (calpain 3)
- NT5E (5'-nucleotidase ecto)
- SPARC (secreted protein acidic and cysteine rich)
- SERPINF1 (serpin family F member 1)
- SLC39A6 (solute carrier family 39 member 6)
- GCA (grancalcin)
- E2F2 (E2F transcription factor 2)
- FBXO11 (F-box protein 11)
- NUPR1 (nuclear protein 1, transcriptional regulator)
- COL6A2 (collagen type VI alpha 2 chain)
- SLC39A8 (solute carrier family 39 member 8)
- SORD (sorbitol dehydrogenase)
- NID1 (nidogen 1)
- FAM149A (family with sequence similarity 149 member A)
- S100A8 (S100 calcium binding protein A8)
- SEMA3B (semaphorin 3B)
- NMU (neuromedin U)
- TREM1 (triggering receptor expressed on myeloid cells 1)
- LYZ (lysozyme)
- MT1M (metallothionein 1M)
- SDC2 (syndecan 2)
- TMEM45A (transmembrane protein 45A)
- UQCR11 (ubiquinol-cytochrome c reductase, complex III subunit XI)
- SATB1 (SATB homeobox 1)
- AMIGO2 (adhesion molecule with Ig like domain 2)
- EIF5A (eukaryotic translation initiation factor 5A)
- G0S2 (G0/G1 switch 2)
- SEC61G (SEC61 translocon subunit gamma)
- PRDX2 (peroxiredoxin 2)
- TPI1 (triosephosphate isomerase 1)
- SLC39A4 (solute carrier family 39 member 4)
- POLR2E (RNA polymerase II, I and III subunit E)
- PGK1 (phosphoglycerate kinase 1)
- SERPINE2 (serpin family E member 2)
- CCL18 (C-C motif chemokine ligand 18)
- CNN3 (calponin 3)
- INHBA (inhibin subunit beta A)
- IFITM3 (interferon induced transmembrane protein 3)
- THY1 (Thy-1 cell surface antigen)
- MSLN (mesothelin)
- IFITM2 (interferon induced transmembrane protein 2)
- FPR1 (formyl peptide receptor 1)
- S100A12 (S100 calcium binding protein A12)
- CA2 (carbonic anhydrase 2)
- ACTA2 (actin alpha 2, smooth muscle)
- IFI6 (interferon alpha inducible protein 6)
- STIMATE (STIM activating enhancer)
- S100A2 (S100 calcium binding protein A2)
- EPS8 (EGFR pathway substrate 8, signaling adaptor)
- LGALS3BP (galectin 3 binding protein)
- HOXC10 (homeobox C10)
- SCNN1A (sodium channel epithelial 1 subunit alpha)
- MAL (mal, T cell differentiation protein (MAL blood group))
- IGFBP2 (insulin like growth factor binding protein 2)
- EGFR (epidermal growth factor receptor)
- LPAR1 (lysophosphatidic acid receptor 1)
- ATP6AP2 (ATPase H+ transporting accessory protein 2)
- COL11A1 (collagen type XI alpha 1 chain)

Down-regulated or lower (99):
ABL1 ADO AIM2 ATP1B1 AURKA AUTS2 BAMBI BARD1 BCL7B BLCAP BRD3OS C6orf62 CADM1 CCNA2 CCNF CDC25A CDC42EP4 CDCA4 CDK5R1 CDKN2AIP CEBPA CENPA CEP68 CLU CREB1
DDX28 DHRS2 DICER1 DNAJB1 EGR2 EIF5 FABP5 FAM30A FLRT3 FZD7 GABPB1 GSPT2 H2AX HOPX HOXA5 IER2 IER3 IER5 IGF1R IGHD IGHM IGKV1-5 IGL IGLV3-19 JADE2
KRT7 LIPG LXN MAT2A MCL1 NCK1 NFIL3 NR2F6 NRCAM NRIP1 PEG3 PHACTR2 PLPP3 POU2AF1 PRDM2 PRR15L RFX5 RNMT RRS1 RXRA SCGB2A2 SERTAD2 SERTAD3 SESN1 SLC30A1
SMAD3 SOX4 SPEN SPP1 TACC2 TARP TFAP2A TFAP2C TGIF1 TIPARP TNPO1 TSKU UMPS USP1 WEE1 WSCD1 XIST YWHAE ZBED5 ZBTB38 ZC3H4 ZFP36L2 ZMYM2 ZNF232
